Organism: Homo sapiens
Source: Enrichr library LINCS L1000 Chem Pert
Set type: genes differentially expressed after treatment with a drug or compound
Resource: https://clue.io/

Up-regulated or higher (75):
ACBD3, ADD3, AK1, AKAP13, AKR1B10, AOC1, ASMTL, ATP1B1, BNIP3, BTG1, CALCA, CALM1, CCDC85B, CCDC92, CCND2, CDH1, CDKN1A, CPE, CYBA, DESI2, DUOX2, EFNB2, EPHA3, ETS2, F2RL1,
GALC, GALNT3, GATA6, GPX2, GSTA4, H1-2, H2AC6, H2BC12, H2BC12L, INSR, IQGAP1, LAMP5, LCN2, LGALS3, LGALS4, MAMLD1, MATN2, MEF2C, MMP10, NDNF, NEBL, NID2, NPTXR, NR4A2, NTRK2,
OLFM4, OSR2, PCDH9, PCSK1, PFKL, PLAGL1, PLS1, PPP3CA, PTPRD, RBP1, RHOV, SIK1, SLC25A36, SPINT2, STC1, TFF1, TFF3, TPD52L1, TSPAN13, TTC3, TXNIP, TXNRD1, UCP2, VGLL4, ZFP36

Down-regulated or lower (85):
- ADH1B (alcohol dehydrogenase 1B (class I), beta polypeptide)
- ADIPOQ (adiponectin, C1Q and collagen domain containing)
- AIM2 (absent in melanoma 2)
- AKR1C3 (aldo-keto reductase family 1 member C3)
- ALDH1A3 (aldehyde dehydrogenase 1 family member A3)
- ANXA1 (annexin A1)
- BCAT1 (branched chain amino acid transaminase 1)
- C1R (complement C1r)
- C1S (complement C1s)
- C3 (complement C3)
- CAVIN1 (caveolae associated protein 1)
- CCNA2 (cyclin A2)
- CD36 (CD36 molecule (CD36 blood group))
- CFB (complement factor B)
- CHI3L2 (chitinase 3 like 2)
- CLEC2B (C-type lectin domain family 2 member B)
- CMAHP (cytidine monophospho-N-acetylneuraminic acid hydroxylase, pseudogene)
- COL4A1 (collagen type IV alpha 1 chain)
- COL4A2 (collagen type IV alpha 2 chain)
- CPM (carboxypeptidase M)
- CRYBG1 (crystallin beta-gamma domain containing 1)
- CSTA (cystatin A)
- CTSH (cathepsin H)
- CXCL13 (C-X-C motif chemokine ligand 13)
- EFEMP1 (EGF-like fibulin extracellular matrix protein 1)
- EXOSC4 (exosome component 4)
- FABP4 (fatty acid binding protein 4)
- FCGR2B (Fc gamma receptor IIb)
- FEN1 (flap structure-specific endonuclease 1)
- FHL1 (four and a half LIM domains 1)
- FKBP11 (FKBP prolyl isomerase 11)
- FN1 (fibronectin 1)
- FSTL1 (follistatin like 1)
- GINS1 (GINS complex subunit 1)
- GRWD1 (glutamate rich WD repeat containing 1)
- HLA-DMA (major histocompatibility complex, class II, DM alpha)
- HLA-DQA1 (major histocompatibility complex, class II, DQ alpha 1)
- HLA-DQB1 (major histocompatibility complex, class II, DQ beta 1)
- HOXB2 (homeobox B2)
- HPGD (15-hydroxyprostaglandin dehydrogenase)
- HSPA8 (heat shock protein family A (Hsp70) member 8)
- HSPB1 (heat shock protein family B (small) member 1)
- HSPE1 (heat shock protein family E (Hsp10) member 1)
- IFITM3 (interferon induced transmembrane protein 3)
- IGHM (immunoglobulin heavy constant mu)
- IGKC (immunoglobulin kappa constant)
- IGKV1-5 (immunoglobulin kappa variable 1-5)
- IGKV4-1 (immunoglobulin kappa variable 4-1)
- IGL (immunoglobulin lambda locus)
- IGLJ3 (immunoglobulin lambda joining 3)
- IGLV2-23 (immunoglobulin lambda variable 2-23)
- IL2RB (interleukin 2 receptor subunit beta)
- JADE2 (jade family PHD finger 2)
- JCHAIN (joining chain of multimeric IgA and IgM)
- KRT18 (keratin 18)
- LPL (lipoprotein lipase)
- MREG (melanoregulin)
- MRPL15 (mitochondrial ribosomal protein L15)
- MT1E (metallothionein 1E)
- MT1F (metallothionein 1F)
- N4BP2L2 (NEDD4 binding protein 2 like 2)
- P2RY14 (purinergic receptor P2Y14)
- PLIN2 (perilipin 2)
- PMM2 (phosphomannomutase 2)
- POLE2 (DNA polymerase epsilon 2, accessory subunit)
- POSTN (periostin)
- PPIF (peptidylprolyl isomerase F)
- PSMB8 (proteasome 20S subunit beta 8)
- PYCR1 (pyrroline-5-carboxylate reductase 1)
- RARRES2 (retinoic acid receptor responder 2)
- SCGB1D2 (secretoglobin family 1D member 2)
- SLC16A1 (solute carrier family 16 member 1)
- SLC26A2 (solute carrier family 26 member 2)
- SLC39A14 (solute carrier family 39 member 14)
- SLC5A6 (solute carrier family 5 member 6)
- SNX10 (sorting nexin 10)
- SPARC (secreted protein acidic and cysteine rich)
- TIMM13 (translocase of inner mitochondrial membrane 13)
- TNFAIP2 (TNF alpha induced protein 2)
- TNFAIP6 (TNF alpha induced protein 6)
- TRIM2 (tripartite motif containing 2)
- TSPAN4 (tetraspanin 4)
- TUBB2A (tubulin beta 2A class IIa)
- VCAN (versican)
- ZNF512B (zinc finger protein 512B)

Gene set: LJP008 A375 24H-I-BET151-0.37
